# Flumatinib (mesylate)_Hs 766T

Organism: Homo sapiens
Source: Harmonizome dataset Tahoe Therapeutics Tahoe 100M Perturbation Atlas
Set type: drug perturbation
Association: gene-drug perturbation associations by differential expression of gene following drug perturbation
Measurement: gene expression by RNA-seq

Flumatinib (mesylate) perturbation in Hs 766T cell line (Tahoe Therapeutics)

Increased expression (100):
- MYH9 (myosin heavy chain 9)
- MEF2A (myocyte enhancer factor 2A)
- TRIO (trio Rho guanine nucleotide exchange factor)
- MYOF (myoferlin)
- PGK1 (phosphoglycerate kinase 1)
- NAMPT (nicotinamide phosphoribosyltransferase)
- PLEC (plectin)
- RICTOR (RPTOR independent companion of MTOR complex 2)
- HSP90B1 (heat shock protein 90 beta family member 1)
- ENO1 (enolase 1)
- TMSB4X (thymosin beta 4 X-linked)
- GPRC5A (G protein-coupled receptor class C group 5 member A)
- HSP90AB1 (heat shock protein 90 alpha family class B member 1)
- ERO1A (endoplasmic reticulum oxidoreductase 1 alpha)
- KRT17 (keratin 17)
- CUL4B (cullin 4B)
- ANLN (anillin, actin binding protein)
- ITGA6 (integrin subunit alpha 6)
- ESYT2 (extended synaptotagmin 2)
- PDK3 (pyruvate dehydrogenase kinase 3)
- KDM3A (lysine demethylase 3A)
- KIAA1217 (KIAA1217)
- OGA (O-GlcNAcase)
- ZNF292 (zinc finger protein 292)
- PRELID2 (PRELI domain containing 2)
- HERC3 (HECT and RLD domain containing E3 ubiquitin protein ligase 3)
- KTN1 (kinectin 1)
- ASPH (aspartate beta-hydroxylase)
- CAV1 (caveolin 1)
- YWHAZ (tyrosine 3-monooxygenase/tryptophan 5-monooxygenase activation protein zeta)
- AHNAK (AHNAK nucleoprotein)
- ARRDC3 (arrestin domain containing 3)
- LMNA (lamin A/C)
- NPM1 (nucleophosmin 1)
- MXI1 (MAX interactor 1, dimerization protein)
- ALDH3A1 (aldehyde dehydrogenase 3 family member A1)
- HNRNPA2B1 (heterogeneous nuclear ribonucleoprotein A2/B1)
- KDM6A (lysine demethylase 6A)
- LGR4 (leucine rich repeat containing G protein-coupled receptor 4)
- FHIP1A (FHF complex subunit HOOK interacting protein 1A)
- NAP1L1 (nucleosome assembly protein 1 like 1)
- ANGPTL4 (angiopoietin like 4)
- KMT2E (lysine methyltransferase 2E (inactive))
- TOP2A (DNA topoisomerase II alpha)
- NPEPPS (aminopeptidase puromycin sensitive)
- CANX (calnexin)
- NUCKS1 (nuclear casein kinase and cyclin dependent kinase substrate 1)
- KRT6A (keratin 6A)
- ARL6IP1 (ARL6 interacting reticulophagy regulator 1)
- EZR (ezrin)
- XPO1 (exportin 1)
- HNRNPU (heterogeneous nuclear ribonucleoprotein U)
- SEMA4B (semaphorin 4B)
- FAM13A (family with sequence similarity 13 member A)
- SLC5A3 (solute carrier family 5 member 3)
- CLU (clusterin)
- ATP1B1 (ATPase Na+/K+ transporting subunit beta 1)
- BHLHE40 (basic helix-loop-helix family member e40)
- PKM (pyruvate kinase M1/2)
- HELZ (helicase with zinc finger)
- ITGB1 (integrin subunit beta 1)
- SLC2A1 (solute carrier family 2 member 1)
- TPM3 (tropomyosin 3)
- H1-0 (H1.0 linker histone)
- EGLN1 (egl-9 family hypoxia inducible factor 1)
- SPAG9 (sperm associated antigen 9)
- ARFGEF2 (ARF guanine nucleotide exchange factor 2)
- TNFRSF10D (TNF receptor superfamily member 10d)
- DHRS3 (dehydrogenase/reductase 3)
- AFAP1 (actin filament associated protein 1)
- HOOK2 (hook microtubule tethering protein 2)
- NUP58 (nucleoporin 58)
- PRKDC (protein kinase, DNA-activated, catalytic subunit)
- HNRNPA1 (heterogeneous nuclear ribonucleoprotein A1)
- SKIC3 (SKI3 subunit of superkiller complex)
- SLK (STE20 like kinase)
- SMAD3 (SMAD family member 3)
- GOLGA4 (golgin A4)
- RNF145 (ring finger protein 145)
- PHF21A (PHD finger protein 21A)
- ANXA2 (annexin A2)
- ANXA1 (annexin A1)
- HSPD1 (heat shock protein family D (Hsp60) member 1)
- TNIP1 (TNFAIP3 interacting protein 1)
- CAMK2D (calcium/calmodulin dependent protein kinase II delta)
- ANKRD33B (ankyrin repeat domain 33B)
- GATA6 (GATA binding protein 6)
- RBPJ (recombination signal binding protein for immunoglobulin kappa J region)
- PJA2 (praja ring finger ubiquitin ligase 2)
- PTPRJ (protein tyrosine phosphatase receptor type J)
- PTMA (prothymosin alpha)
- MACF1 (microtubule actin crosslinking factor 1)
- RPL3 (ribosomal protein L3)
- LDHA (lactate dehydrogenase A)
- CKAP5 (cytoskeleton associated protein 5)
- KMT2C (lysine methyltransferase 2C)
- MARCHF6 (membrane associated ring-CH-type finger 6)
- RLF (RLF zinc finger)
- NR3C1 (nuclear receptor subfamily 3 group C member 1)
- IFIT2 (interferon induced protein with tetratricopeptide repeats 2)

Decreased expression (100):
- CD55 (CD55 molecule (Cromer blood group))
- TIMP3 (TIMP metallopeptidase inhibitor 3)
- PDLIM5 (PDZ and LIM domain 5)
- INTS6 (integrator complex subunit 6)
- HERC4 (HECT and RLD domain containing E3 ubiquitin protein ligase 4)
- HM13 (histocompatibility minor 13)
- PALM2AKAP2 (PALM2 and AKAP2 fusion)
- ALCAM (activated leukocyte cell adhesion molecule)
- DPYD (dihydropyrimidine dehydrogenase)
- IGF2 (insulin like growth factor 2)
- POTEF (POTE ankyrin domain family member F)
- FTH1 (ferritin heavy chain 1)
- HSPG2 (heparan sulfate proteoglycan 2)
- EGR1 (early growth response 1)
- RASAL2 (RAS protein activator like 2)
- RABGEF1 (RAB guanine nucleotide exchange factor 1)
- SLC35F3 (solute carrier family 35 member F3)
- LMO7 (LIM domain 7)
- PHLDB2 (pleckstrin homology like domain family B member 2)
- HLA-B (major histocompatibility complex, class I, B)
- GAPDH (glyceraldehyde-3-phosphate dehydrogenase)
- EFNA5 (ephrin A5)
- GNB1 (G protein subunit beta 1)
- ST3GAL6 (ST3 beta-galactoside alpha-2,3-sialyltransferase 6)
- ADAMTS6 (ADAM metallopeptidase with thrombospondin type 1 motif 6)
- N4BP2L2 (NEDD4 binding protein 2 like 2)
- LAMA5 (laminin subunit alpha 5)
- PALLD (palladin, cytoskeletal associated protein)
- ZCCHC7 (zinc finger CCHC-type containing 7)
- DGKH (diacylglycerol kinase eta)
- SETX (senataxin)
- ZSWIM6 (zinc finger SWIM-type containing 6)
- IARS1 (isoleucyl-tRNA synthetase 1)
- RABGAP1L (RAB GTPase activating protein 1 like)
- OSMR (oncostatin M receptor)
- CMIP (c-Maf inducing protein)
- CDK6 (cyclin dependent kinase 6)
- FTL (ferritin light chain)
- CNTNAP3 (contactin associated protein family member 3)
- HMGA2 (high mobility group AT-hook 2)
- EGFR (epidermal growth factor receptor)
- RCOR1 (REST corepressor 1)
- PPDPF (pancreatic progenitor cell differentiation and proliferation factor)
- FOXO1 (forkhead box O1)
- SLCO1B3-SLCO1B7 (SLCO1B3-SLCO1B7 readthrough)
- MECOM (MDS1 and EVI1 complex locus)
- ZMYND8 (zinc finger MYND-type containing 8)
- ANO1 (anoctamin 1)
- MAP1LC3B (microtubule associated protein 1 light chain 3 beta)
- EIF4G3 (eukaryotic translation initiation factor 4 gamma 3)
- WNT2B (Wnt family member 2B)
- RPS13 (ribosomal protein S13)
- NSMCE2 (NSE2 SUMO ligase component of SMC5/6 complex)
- THBD (thrombomodulin)
- JMJD1C (jumonji domain containing 1C)
- PDE4D (phosphodiesterase 4D)
- EXOC4 (exocyst complex component 4)
- CDK13 (cyclin dependent kinase 13)
- IL1RAPL1 (interleukin 1 receptor accessory protein like 1)
- HMGA1 (high mobility group AT-hook 1)
- HIVEP1 (HIVEP zinc finger 1)
- LRRFIP1 (LRR binding FLII interacting protein 1)
- CYB5R3 (cytochrome b5 reductase 3)
- ENO2 (enolase 2)
- SH3BGRL3 (SH3 domain binding glutamate rich protein like 3)
- ANKHD1 (ankyrin repeat and KH domain containing 1)
- CORO2A (coronin 2A)
- RAI14 (retinoic acid induced 14)
- TMBIM1 (transmembrane BAX inhibitor motif containing 1)
- SIPA1L3 (signal induced proliferation associated 1 like 3)
- EXT1 (exostosin glycosyltransferase 1)
- TJP1 (tight junction protein 1)
- CPEB4 (cytoplasmic polyadenylation element binding protein 4)
- RPS25 (ribosomal protein S25)
- FBXO11 (F-box protein 11)
- FUT8 (fucosyltransferase 8)
- MDK (midkine)
- NLRP1 (NLR family pyrin domain containing 1)
- AGO3 (argonaute RISC catalytic component 3)
- MT1E (metallothionein 1E)
- WARS1 (tryptophanyl-tRNA synthetase 1)
- DHFR (dihydrofolate reductase)
- OGDH (oxoglutarate dehydrogenase)
- BRIP1 (BRCA1 interacting DNA helicase 1)
- ATM (ATM serine/threonine kinase)
- ZC3H12C (zinc finger CCCH-type containing 12C)
- GOLGB1 (golgin B1)
- RALY (RALY heterogeneous nuclear ribonucleoprotein)
- CDR2 (cerebellar degeneration related protein 2)
- BLZF1 (basic leucine zipper nuclear factor 1)
- NTSR1 (neurotensin receptor 1)
- TBC1D8 (TBC1 domain family member 8)
- PIBF1 (progesterone immunomodulatory binding factor 1)
- UGGT2 (UDP-glucose glycoprotein glucosyltransferase 2)
- ZFP36L1 (ZFP36 like 1 zinc finger CCCH-type)
- THSD4 (thrombospondin type 1 domain containing 4)
- PCDH1 (protocadherin 1)
- NRIP1 (nuclear receptor interacting protein 1)
- SEMA4A (semaphorin 4A)
- TPT1 (tumor protein, translationally-controlled 1)
